Gene list: Screening Polyi Cerulein-Induced Ap GSE119844 2
Species: Mus musculus
Database: Enrichr library RNAseq Automatic GEO Signatures Mouse
Study: GSE119844
Set type: genes differentially expressed between conditions of a GEO RNA-seq study

Up-regulated or higher (250):
Aaas, Abcc3, Actg1, Actn1, Adar, Akr1b8, Aldoa, Ankrd10, Anxa2, Anxa3, Apobec3, Arhgef2, Arpc1b, Arpc2, Atg9b, Atp1a1, B2m, Bax, Bst2, Btg2, Ca9, Capg, Capn1, Capn2, Capn5,
Capns1, Ccdc71l, Ccng1, Cd14, Cd151, Cd44, Cd47, Cd63, Cdh1, Cfl1, Chmp4b, Clca3a1, Cldn3, Cldn4, Cldn7, Clic1, Clu, Cstb, Ctnna1, Ctsb, Ctsl, Ctsz, Cttn, Cxadr, Cxcl16,
Ddr1, Dglucy, Dhcr24, Dock11, Dstn, Dtx3l, Eda2r, Elovl7, Eno1, Epcam, Ephx1, Erap1, Esd, Ets2, Exoc4, Ezr, F11r, Fat1, Fdps, Flna, Flnb, Ftl1, Gadd45a, Gbp2, Gbp3,
Gclc, Gm2663, H2-D1, H2-K1, H2-Q4, H2-Q6, H2-T22, H2-T23, Herc6, Hmga1, Hmgn1, Hmgn2, Hsd17b12, Hsp90aa1, Hsp90ab1, Hspa1b, Hspb1, Idh1, Ifi27l2a, Ifi35, Ifih1, Ifit1, Ifit3, Ifitm3, Igdcc4,
Il13ra1, Irf7, Irf9, Itgav, Itgb4, Itgb6, Junb, Krt18, Krt19, Krt8, Lamc2, Lasp1, Ldha, Lgals3bp, Lgals8, Lgals9, Lmna, Lonp1, Lpin2, Lpp, Ly6a, M6pr, Marcks, Mboat1, Mcm6,
Met, Mgst1, Mpzl3, Mvp, Myh9, Myl12a, Myl12b, Myl6, Nes, Nfe2l2, Nfkb2, Nrp1, Nubp1, Nudc, Oas1a, Oasl2, Oga, Ogfr, Osmr, Parp12, Parp14, Parp9, Pgd, Phlda3, Pkm,
Plin2, Plp2, Plxnb2, Pmm1, Pnp, Polr2f, Ppfibp1, Prdx1, Prkcsh, Procr, Prrg4, Prxl2c, Psma5, Psmb3, Psmb4, Psmb7, Psmc1, Psmc5, Psmc6, Psmd1, Psmd13, Psmd14, Psmd2, Psmd4, Psmd8,
Psme1, Psme2, Ralgps2, Ran, Rcan1, Reg2, Rela, Relb, Rigi, Rnf213, Rsad2, Rtn4, Samd9l, Samhd1, Sbno2, Sdc1, Serpinb1a, Serpinb6a, Serpinb6b, Serpinb9, Sfn, Spp1, Shisa4, Shisa5, Slc25a4,
Slc26a9, Sox4, Sqstm1, Srsf7, Srxn1, St14, Stat1, Stbd1, Sulf2, Tagln2, Taldo1, Tap1, Tap2, Tapbp, Tjp2, Tkt, Tmc5, Tmem43, Tmprss2, Tmsb10, Tmsb4x, Tnfrsf12a, Tnip1, Tor1aip2, Tpd52l2,
Tpm1, Tpm3, Trim12c, Trim34a, Trp53inp1, Tspan1, Tspo, Tuba1a, Tuba1b, Tuba1c, Tubb4b, Tubb5, Txn1, Txnrd1, Uba7, Ucp2, Vcl, Vmp1, Vwa5a, Wdr1, Xaf1, Ybx1, Ywhaz, Zc3hav1, Zmat3

Down-regulated or lower (250):
Edem2, Bckdha, Qdpr, Deptor, Man1a, Aldh6a1, Sostdc1, Fat3, Sord, BB114814, Cpb1, Klk1, Foxred2, H1f0, Ctrb1, RP24-267I21.3, Ubr2, Klb, Vtn, Gcat, Gpsm1, Paip2b, Igf1, Psat1, Sardh,
Ranbp3l, Try10, Copz2, Mecr, Pex11g, Hsd17b13, Egf, Bet1, Atf5, Tmed3, Bckdk, Snd1, Adk, Dmbt1, Padi2, Tead2, Gamt, Tram1, Pik3r1, Klk1b11, Cuzd1, Gorasp2, Coq8a, Ggt1, Ufm1,
Sdf2l1, Dixdc1, Larp1b, Ints6l, Bmp3, Hamp2, Isoc2a, Tcf25, Serp1, Amy2a1, Pnliprp1, Msrb1, Rgs11, Cpa2, Mia2, Nphs1, Slc16a7, Fxyd1, Nnt, Lman1, Herpud1, Aqp12, Cela1, Gnmt, Ppm1k,
Serpini2, Rap1gap, Slc1a3, Gstm2, Tc2n, Ces1d, Tff2, Ero1b, Pah, Lrrn1, Bhlha15, Mmut, Amy2a4, Trappc9, Acvr1c, Aldh7a1, Dtx1, Fam81a, Mcfd2, Cel, Vldlr, Mat1a, Slc38a5, Atp2c2, Tbc1d4,
Rab6b, Gabra4, Sox6, Akap19, Trabd, Lyrm9, Ankrd24, Crlf1, Nucb2, Klk1b5, Gcnt1, Gp2, Adhfe1, Bnip3, 6430548M08Rik, Slc7a2, Gid4, Magt1, Abhd14b, Pcmtd1, Slc16a5, Gatm, Prdx4, Kif1b, Casp9,
Pim3, Prss3b, Clps, Hid1, Gpt2, Gal, Rnase1, Hgfac, Sec11c, Cela3b, Myrip, Cyp39a1, Plekhb1, Cth, Ttyh1, Dbt, Cdcp3, Gpr137b, Apip, Kif21a, Asns, Btbd3, Prodh, Try4, Ctrl,
Spcs3, P4hb, Aldh2, Pla2g1b, Cela2a, Hibadh, Mthfd2, Atp13a2, Inmt, Ccpg1, Hdac11, Tmed11, Pycr1, Ggh, Ssr1, Slc39a5, Idh2, Prss2, Hba-a1, Uba5, Rab26, Sdr9c7, Hyou1, Edem3, Pnliprp2,
Eda, Smpdl3a, Appl2, Ppib, Amy2a2, Chst2, Amy2a3, Galnt6, Arhgdig, Pccb, Gpam, Kdm1b, Sfxn2, Bcat2, Pabpc4, Ssr4, Edem1, Ccdc162, Gls2, Derl3, Sycn, Amy2a5, Rab3d, Manf, Ak3,
1810018F18Rik, Arfgef3, Aqp8, Ric1, Ctrc, Aass, Nat8f1, Fkbp11, Pycr2, Amy1, Man2a1, Pbld2, Erp27, Camk2b, Zg16, Tmed6, Os9, Lcmt1, Cdc50c, Tfdp2, Dnajc3, Cst3, Lpl, Prom2, Col7a1,
Aldh1l2, Sel1l, Gpt, Pnlip, Homer2, Arl4a, Tent5c, Gjb1, Azgp1, Acadsb, Izumo4, Klf15, Kcnd3, Rps6kb1, Arfgap3, Ivd, Pdia2, Bckdhb, Plcb1, Aldh18a1, Amy2b, Itga1, Fem1a, Cpa1, Slc35h1
